CPC012 NEU 24H-11k-629s-10.0
Homo sapiens, Enrichr library LINCS L1000 Chem Pert

Set type: genes differentially expressed after treatment with a drug or compound
Resource: https://clue.io/

Up-regulated or higher (37):
ASRGL1, CTRB2, STAMBP, C5, TACC2, CTF1, AMACR, GTSE1, DRD2, PLP1, NUDT21, SLC27A3, ADAMTS2, GTF2E2, ALDH3B1, DYNC2LI1, CYP2W1, GAPDH, DBH, XRCC4, RBM15B, RRP8, RPL31, MCM3, KCNJ12,
SNCA, GRID2, JPT2, ASAP2, PLS3, CORO1A, PLXNA1, PPP2R5B, PLXDC1, BAIAP2, OXA1L, CASP6

Down-regulated or lower (44):
- AGRN (agrin)
- AK2 (adenylate kinase 2)
- ALOX5AP (arachidonate 5-lipoxygenase activating protein)
- ATP9A (ATPase phospholipid transporting 9A)
- BMP3 (bone morphogenetic protein 3)
- C6orf62 (chromosome 6 open reading frame 62)
- CCL17 (C-C motif chemokine ligand 17)
- CCND2 (cyclin D2)
- CEBPD (CCAAT enhancer binding protein delta)
- CLN5 (CLN5 lysosomal BMP synthase)
- CTNNAL1 (catenin alpha like 1)
- CTSD (cathepsin D)
- CTSS (cathepsin S)
- CUL5 (cullin 5)
- CYP1A1 (cytochrome P450 family 1 subfamily A member 1)
- DCAF6 (DDB1 and CUL4 associated factor 6)
- EI24 (EI24 autophagy associated transmembrane protein)
- EP400 (E1A binding protein p400)
- EPS8 (EGFR pathway substrate 8, signaling adaptor)
- HOXD10 (homeobox D10)
- IDH3A (isocitrate dehydrogenase (NAD(+)) 3 catalytic subunit alpha)
- ITGA2 (integrin subunit alpha 2)
- KAT7 (lysine acetyltransferase 7)
- KHDRBS3 (KH RNA binding domain containing, signal transduction associated 3)
- KLK13 (kallikrein related peptidase 13)
- LAGE3 (L antigen family member 3)
- LAMB4 (laminin subunit beta 4)
- MAPK9 (mitogen-activated protein kinase 9)
- MAU2 (MAU2 sister chromatid cohesion factor)
- NPBWR2 (neuropeptides B and W receptor 2)
- NRF1 (nuclear respiratory factor 1)
- NRSN2 (neurensin 2)
- OPRM1 (opioid receptor mu 1)
- P2RY14 (purinergic receptor P2Y14)
- P2RY2 (purinergic receptor P2Y2)
- PMP22 (peripheral myelin protein 22)
- PPID (peptidylprolyl isomerase D)
- PRY (PTPN13 like Y-linked)
- RBCK1 (RANBP2-type and C3HC4-type zinc finger containing 1)
- RREB1 (ras responsive element binding protein 1)
- SLC26A1 (solute carrier family 26 member 1)
- TDRD3 (tudor domain containing 3)
- TMT1A (thiol methyltransferase 1A)
- TOR1A (torsin family 1 member A)
